Organism: Homo sapiens
Source: Harmonizome dataset LINCS L1000 CMAP Chemical Perturbation Consensus Signatures
Set type: small molecule perturbation
Association: gene-small molecule associations by differential expression of gene following small molecule perturbation
Measurement: gene expression by L1000 assay

Increased expression (248):
PTGS2, H2AC18, PPA2, PYGO1, RSPH14, H2AC14, LGI2, AFF3, POP4, SLC25A30, HADHA, MAD2L1, HDAC2, CYP2F1, PPP1R2C, CIRBP, APH1B, DUSP11, MB, IFT52, ATXN7L1, METTL9, NUDT6, TSPYL1, ATP12A,
WIF1, KAZALD1, DGCR6L, EYA1, UPK1B, MAP3K7, KRT33A, CYP1A1, NIPSNAP2, LYRM1, WTAP, COQ3, EFNB3, DEXI, BMERB1, H2AC13, GPALPP1, ZNF785, ATPAF2, C1GALT1C1, ELOVL6, ACTR6, TLR6, MSMB, CCNH,
NAA11, LIPF, PPP2R3C, ABHD10, EYA4, PPIA, S100A3, C11orf21, MATN4, H2AP, COMMD8, ADH5, LCN1, SLC52A1, ROBO1, PRRX2, GIP, TMEM165, IFT56, GATA1, GLB1L, RAP1B, STAMBP, CASP4, KLRC3,
LLPH, DKK1, VWA7, KCNIP2, MYO16, RAB5IF, GMCL1, S100A4, CLUL1, FSTL4, P3H4, PARG, LMX1B, PRKAG1, EXOSC9, CRTAP, CSTA, SLC6A11, SCGB1A1, ZMYND10, CIDEC, FGF5, MED31, UEVLD, ARHGAP28,
GNG11, PPIE, DUT, FBXO40, WNT16, KLHL1, TFDP2, RARB, RWDD2B, PLA2G4A, GNPDA1, SSTR5, TRPC2, TMEM50B, CCT6B, ANXA4, PHTF2, S1PR2, LAMA1, CFAP46, ABO, TNPO1, FRG1, SOX1, TMA16,
SNX2, MR1, LYPD3, PIAS2, DNAJC17, LYRM9, GEMIN7, TXNRD3, LRRC49, ATRAID, SERPINB7, EXOSC8, PPP1R2, PRM1, MYLK3, SCN5A, PIGL, KRT31, H1-1, CARD14, KLHDC2, ELP4, CXCL8, NKX6-1, BCL7B,
SOX15, PDX1, PVT1, FAM90A1, PDSS2, PHB2, CD8B, ADRB2, CRYM, CCN6, GPR135, DYRK4, GALR2, CXCL2, BCKDHA, POLDIP2, IER3IP1, NFU1, TEX30, ZPBP, PAX3, FSCN2, KCNF1, ACSBG2, TWF2,
SERPINB2, UBE2I, PLEKHF1, ALX1, PARD6B, CETN3, POFUT1, DNAH17, PAGE4, ROM1, PTGES, CRACDL, POLR2G, SEC24B, TLX3, CPAP, GPR63, DCLRE1A, BOLA1, ASB4, CCDC181, RIMS1, SIM2, AIMP1, NCR1,
HFE, GTF2A1, ASIP, CYP1B1, TFDP3, DES, PDE1B, SCNN1B, FGGY, STON1, ATP4B, SLC35A3, ZNF226, FGF3, YAF2, MTMR6, CCDC40, POU6F2, GAST, S100P, SPCS3, RHBG, GABRP, MED27, RNASE1,
PGC, TSC22D1, C17orf75, RFC3, PCMT1, MRPL49, HMGB2, CABP2, ERCC8, NCBP2, MRAS, HLA-DMA, IL4, UQCC1, TIPIN, DECR1, ZNF35, FRK, FGF18, GLCE, DNAH3, CRADD, IRGC

Decreased expression (193):
ITGB5, MYH9, TUBB2A, AVIL, VDAC2, ZC3HAV1, SPARC, AGL, JUP, SETD5, PABPC4, TNS3, MED13, PELI2, ABLIM1, PRDX1, DVL3, SOWAHC, MDN1, RAB17, DEPTOR, GPI, TADA2A, LAMA3, HIVEP2,
IL17RA, HECTD3, GALNT2, MACF1, PPME1, LZTR1, AP3D1, TARS1, SLC39A14, PRKD2, PARD3, PLOD3, RANBP10, PLAAT3, NUP62, USP9X, EPB41L2, RNF220, CDR2L, PLSCR4, MRC2, HELZ, TBC1D2B, VDAC1, PTOV1,
NCOR2, NME1, BAZ2A, HOMER2, CPSF1, SFSWAP, DDX3X, SMG5, TNRC6B, BPTF, ZNF302, CCND1, PPARD, MTHFD1, NID1, ALDH7A1, MAP1S, DNMT3B, PDGFRB, RHBDF2, COPA, ECHDC2, RREB1, MMP11, UBXN2B,
SHFL, IRF1, FNDC3B, PI4KA, EFNB2, PGBD5, CDC42BPB, CRKL, DIAPH1, HDLBP, STK25, GGA3, SIN3B, UBA1, FOXN3, MECP2, RBM41, KMT2A, ACIN1, THBS2, ADAMTS5, SLC15A3, PTBP1, TCF20, ENGASE,
RNF10, GORASP1, TRIM26, GNAS, PFKFB3, NUCLEOLIN, MAP4, MAP3K4, BCOR, PRP4K, STARD5, YWHAH, KLF8, RNF130, NUMB, PATZ1, MYO1D, SMR3A, INPP4A, PAIP2B, FICD, MARK4, HDHD5, PCBD1, DAAM1,
SPRED2, SLC16A2, FAM168A, RASA2, MICAL3, TNS1, PKD1P1, ALAD, EIF6, RPAP1, ACTN1, PLAT, CSDC2, GLS2, TSC2, GREB1L, USB1, FLT1, SDC3, SPTAN1, EDNRB, DTX4, ECPAS, PADI2, XKR8,
ARHGEF6, RHBDF1, MNT, KIAA1549L, EIF4B, GIGYF2, HSPB1, MKNK2, KLHL3, YBX1, RGS16, CKAP5, HIGD2A, KIF13B, L1TD1, TMEM184B, PDHA1, DEPP1, STAP2, HK1, NUP210, TBC1D4, RTL8C, AREL1, MSN,
LARP1, SLC35D1, BCR, IGFBP5, OS9, ELL, SYNJ2, RUNX1T1, APOL2, COL11A1, PEBP1, FANCL, SEC31A, ADAMTSL3, ITSN2, SYNE2, ARID5A, TCF7

Gene list: BRD-K54538111
